CPC006 A375 24H-BRD-A24054354-10.0
Homo sapiens, Enrichr library LINCS L1000 Chem Pert

Set type: genes differentially expressed after treatment with a drug or compound
Resource: https://clue.io/

Up-regulated or higher (55):
- AAMDC (adipogenesis associated Mth938 domain containing)
- ADCY2 (adenylate cyclase 2)
- ADH5 (alcohol dehydrogenase 5 (class III), chi polypeptide)
- AMACR (alpha-methylacyl-CoA racemase)
- ANP32A (acidic nuclear phosphoprotein 32 family member A)
- APOE (apolipoprotein E)
- ARHGAP28 (Rho GTPase activating protein 28)
- ARID5A (AT-rich interaction domain 5A)
- ASMT (acetylserotonin O-methyltransferase)
- ASRGL1 (asparaginase and isoaspartyl peptidase 1)
- ATP2B1 (ATPase plasma membrane Ca2+ transporting 1)
- C2CD5 (C2 calcium dependent domain containing 5)
- C5 (complement C5)
- CCL25 (C-C motif chemokine ligand 25)
- CDH3 (cadherin 3)
- CDHR1 (cadherin related family member 1)
- CEP76 (centrosomal protein 76)
- COL8A2 (collagen type VIII alpha 2 chain)
- CPA4 (carboxypeptidase A4)
- DCAF10 (DDB1 and CUL4 associated factor 10)
- DNAH9 (dynein axonemal heavy chain 9)
- DYNC2LI1 (dynein cytoplasmic 2 light intermediate chain 1)
- EPOR (erythropoietin receptor)
- ERLIN1 (ER lipid raft associated 1)
- FBXO9 (F-box protein 9)
- GRID2 (glutamate ionotropic receptor delta type subunit 2)
- HSD17B11 (hydroxysteroid 17-beta dehydrogenase 11)
- HTR3A (5-hydroxytryptamine receptor 3A)
- JUN (Jun proto-oncogene, AP-1 transcription factor subunit)
- MAIP1 (matrix AAA peptidase interacting protein 1)
- MNAT1 (MNAT1 component of CDK activating kinase)
- MVB12B (multivesicular body subunit 12B)
- PPARG (peroxisome proliferator activated receptor gamma)
- PTK2B (protein tyrosine kinase 2 beta)
- RBM15B (RNA binding motif protein 15B)
- SLC27A3 (solute carrier family 27 member 3)
- SMNDC1 (survival motor neuron domain containing 1)
- SNCA (synuclein alpha)
- STXBP2 (syntaxin binding protein 2)
- SYNGR3 (synaptogyrin 3)
- THAP11 (THAP domain containing 11)
- UBE2C (ubiquitin conjugating enzyme E2 C)
- UBQLN2 (ubiquilin 2)
- UNC93B1 (unc-93B1 regulator of TLR signaling)
- ZNF839 (zinc finger protein 839)
- ZNF84 (zinc finger protein 84)
- ZNF93 (zinc finger protein 93)
- ZNHIT1 (zinc finger HIT-type containing 1)
- ZNRF4 (zinc and ring finger 4)
- ZP2 (zona pellucida glycoprotein 2)
- ZRSR2 (zinc finger CCCH-type, RNA binding motif and serine/arginine rich 2)
- ZSCAN12 (zinc finger and SCAN domain containing 12)
- ZSCAN16 (zinc finger and SCAN domain containing 16)
- ZYX (zyxin)
- ZZEF1 (zinc finger ZZ-type and EF-hand domain containing 1)

Down-regulated or lower (18):
CPA2, ERG28, ANO10, SEC63, PRKACA, FZD7, ID4, APOA1, NKAPD1, CCL22, IDUA, ZWILCH, ASAP3, COX7C, ZSCAN5A, GRN, LYRM1, GHR
